Organism: Homo sapiens
Source: Enrichr library RummaGEO DrugPerturbations 2025
Set type: genes differentially expressed after treatment with a drug or compound
Resource: https://rummageo.com/

Up-regulated or higher (475):
LRRK1 INPP1 EMC1 MAP1LC3B ZNF502 EIF6 GAA TTC3 CAMK2D CCDC80 APP IFIT5 DNAJB6 ZCCHC17 SLC15A3 PLD3 UBE2L6 IL6ST C6orf132 TMEM178B RORA GPRC5D BLID TLR4 NIPAL3
OSMR STEAP1 TRIM58 NFIX RPRD1A PIGH APLP2 VILL BEX4 COL4A5 TMBIM1 SMPD1 IFIT1 SPA17 G0S2 F3 SH3PXD2A EHBP1L1 DYSF TOB1 PPFIA1 TWIST2 SH3BGRL3 MT1E TRAM2
FSTL1 COXFA4L3 SPARC PSMD13 HERC3 EFR3A MAP3K6 CCNO LYSMD3 DYNC1I1 KIF1C HYOU1 SIK3 TMED7 PPARD ZMYND8 TEAD1 SMIM29 MYD88 PLOD2 CALCOCO1 DIRAS1 MAPK8IP2 CYBRD1 ATOX1
VSIR PANX2 CYB5R3 TPRG1L FHIP2A IFFO1 MBTPS1 FYTTD1 CLIP3 PPP3CA NPHP3 FNDC10 HEBP1 VAMP3 PTPRA DPAGT1 SDF4 PPP1R3G LRP10 SERPINB8 FLNC WBP1L TBC1D23 SIRPG RNF24
ANKRD42 PLOD1 ITSN1 CPLANE2 REXO2 CD47 FUCA1 PTK2B TMEM9B CALU GSTO1 DPYD ATRN DNMBP ELL CALB2 ZSWIM8 DOK7 NECAP2 HSPB1 UBR4 GSAP TIMP2 RRAS2 SERPINE1
NIPSNAP3A SHC1 ZNF418 ARL4D STPG1 ICMT YIPF5 HDAC9 FAM114A1 ATP6AP2 C1R FAM50B CNRIP1 CYLD MMP3 SLC9A8 ATF7IP2 SLC31A1 SCG5 PLSCR3 ZNFX1 DYNC2H1 BBS5 GIT2 PLEKHM2
C19orf81 CNEP1R1 NCKAP5L C1orf198 HYCC1 HSD11B1 ADAMTSL5 FSTL3 P3H3 ZNF747 CABLES1 FLII PCDH1 TMEM154 SLC30A4 TNIK STAT5A TMEM106A CDH13 GFOD1 IFI27 FICD ICAM1 RND3 HDAC5
LIMA1 CALCOCO2 PIK3IP1 ARL2 TFPI MMP17 MFSD1 C1D SSC5D POPDC3 CALD1 EPAS1 PXDN CARS1 EXT2 ADAMTSL4 CPZ KLHL5 OS9 SERPINH1 PIK3R2 P3H2 HSPG2 DSTN IGHMBP2
MAP3K20 WDR44 NDN PSG6 PDPN DRC9 AKIP1 GPR176 UBL3 AKR1C1 PPP2R5B NABP1 SCN8A EPG5 PDIA5 CD59 TBX18 HSD17B12 GMPPA IFI16 STEAP1B CTAGE8 FBXO6 RBMS3 NBPF11
SLC39A6 ZNF846 LURAP1L PCNX4 PTPRF CPA2 CD151 PLS3 RPS6KA2 PARVA CTIF RTN3 GSTP1 UBTD1 CASP1 FTH1 RETREG3 PAPSS2 RAB22A BTBD6 RBM24 DNASE2 ARMCX1 HCLS1 TBX20
PYCARD BATF2 TMEM50A DGCR6L HEATR5A SERINC3 SNX33 SSH1 RCAN1 SACK1G PDE4A RER1 SCARF2 AKR7A2 HDLBP BCL6 WNK4 RASSF8 VSTM2L SNTB2 MARVELD1 MISO1 HACD4 YIF1A FKBP10
ANAPC13 ERAP2 COPG1 UVRAG TDO2 KRT39 UROS LRRN2 CD81 NAP1L3 EEA1 P2RY1 CREB3L2 PDCD1LG2 USP15 IFITM3 NFIB CCL26 GFPT2 PURA FAM180A NPR1 LHPP CYB5R1 KBTBD7
SHANK1 H3-7 CD99L2 IL18 B4GALT4 COL8A1 TMEM168 PCDHB5 ZNF229 PUS10 SLC9A7 GLG1 SLC9B2 ARMCX2 LAMA4 C2CD2L SLC66A3 CLTB SELENOM AKT1S1 RCAN2 H2AJ THBS2 UBE2W TNFRSF6B
METAP1 TMED10 GCAT FAM234A MAGI2 PNPLA2 MAP1B ERC1 NBR1 RPN2 FBLIM1 TBC1D17 RIOX1 CFAP263 ATM SNX24 CBR1 ARHGAP28 NPDC1 AFAP1 FAM229B DDR2 CREBL2 DCUN1D3 KBTBD8
RELL2 ADAMTS2 APBB2 STAT2 HCFC2 KRT7 SARM1 LRP5 ZNF772 BAG3 IFITM2 MOGAT1 SYT3 PLPPR2 DHDDS SAMD9L PRNP LPIN2 TNFRSF9 NFIA MEDAG PSG5 SEC61A1 AMFR GATA5
ZNF703 ZSWIM6 BNC1 ARL2BP PDE1C LAYN EVC2 SLC25A28 GLMP KIAA0513 NXF3 NFAT5 ITGA5 ZDHHC7 SLC10A6 ROCK1 PTPRR ISL1 SLC35E2B SETD7 SAMD9 TNK2 TMEM50B ZNF10 WDR25
TRAFD1 CPA4 BCAT1 BDKRB1 SARAF ITPR2 MED19 CPT1A H2AC25 GSN NEK11 B4GALT7 MAML2 SLC12A6 ARHGEF12 TAX1BP1 CENPT NOMO1 GALNT1 NAPSA PBXIP1 DDOST KIDINS220 LARP6 KCTD20
GYG1 IFI27L2 NYAP1 ZNF256 OAZ1 CARD16 SAR1A TWIST1 NT5C2 ENTPD5 SCRN1 EIF4G3 MXD4 SGK1 EHD2 TRIM5 RHOD PNPLA6 MRFAP1L1 CTNNB1 XKR3 CCRL2 MYCBP2 EML3 CLCN6
CHPF MBD1 ACKR4 SLC12A8 SZRD1 TAOK3 SYCP2 CNTNAP1 KPNA4 THNSL2 LOX PINK1 RAB8B PCDHB7 STX12 EDEM2 LACTB PJA2 ATP8B2 AHRR ZNF528 TBC1D2B ZNF470 IL13RA1 AKR1B10

Down-regulated or lower (465):
ABCA12, ABCC2, ABCC4, ABHD11, ACADM, ACP4, ACVR2B, ADAMTS9, ADAP2, ADGRB3, ADGRG1, AGPAT4, AIF1L, AKAP1, ALDH1A1, ALG10B, ALOX5, AMIGO2, AMOT, ANAPC1, ANO7, ANP32B, ANXA4, AOAH, AP5M1,
ARHGAP11A, ARHGEF16, ARL4C, ASPHD1, ASTN2, B3GALT1, B3GALT5, B3GAT1, BARD1, BBC3, BCL2L11, BEND4, BIN1, BLM, BMP6, BPNT1, BRCA1, BUB1B, C17orf58, C1QTNF8, CAMKK1, CARD9, CARMIL1, CASD1, CBX2,
CCDC12, CCDC198, CD2AP, CDH17, CENPF, CEP55, CGAS, CHCHD4, CHDH, CHRFAM7A, CHTOP, CISH, CKAP2, CLDN2, CLDN4, CLSPN, CLYBL, CNIH4, CNTN6, COL27A1, CP, CPSF6, CRB3, CREB5, CRHR1,
CRTAC1, CSPG5, CTDSPL2, CX3CL1, CYP27B1, DACH1, DCAF12L1, DCTPP1, DDC, DDTL, DENND1C, DENND4B, DENND6A, DHFR, DHTKD1, DLX2, DLX4, DMBX1, DMRTA1, DNASE1L2, DNLZ, DNM2, DOC2B, DOK7, DOT1L,
DPYSL5, DRC8, DSCAML1, DUSP13A, E2F2, E2F8, EDN2, EFCAB13, EFHB, EGR1, EMX1, EN2, ENTPD8, EOGT, EOMES, ESCO2, EXO1, EXOSC5, FA2H, FAM110A, FAM162A, FANCC, FANCI, FASTKD1, FBXO46,
FBXO5, FGFR2, FGFR3, FGFR4, FIRRM, FLT4, FOXI3, FRYL, FUBP1, FUT9, FXYD2, FXYD6-FXYD2, GAS2L3, GMCL1, GNA13, GNG13, GNL3, GOLT1A, GPIHBP1, GPR63, GPRC5C, GPSM2, GRB7, GRIN2B, GTF3C6,
GUCY1A1, GUCY1B1, H1-4, H2AC11, H2AC21, H2AC4, H2AC7, H2BC13, H2BC17, H2BC18, H2BC21, H2BC4, H2BC5, H3-3B, H3C13, H3C7, H4C15, HABP2, HAVCR1, HDGF, HEATR1, HGD, HHEX, HMGB2, HNF1B,
HNF4G, HNRNPA3, HNRNPC, HOOK1, HPGD, HS6ST2, HSPD1, HUNK, IDNK, ILF3, IMPA2, IMPDH2, INO80D, ISCA1, ITGB3, ITGB6, ITIH5, KBTBD11, KCNJ16, KCNT2, KCTD3, KIAA1958, KIF12, KIF22, KLF11,
KLHDC7A, KLHL14, KNOP1, KNTC1, KRCC1, LAD1, LAMA5, LBR, LFNG, LIAT1, LIN7A, LMNB1, LMX1B, LRIF1, LRIG1, LRRC4B, LRRK2, LRRTM2, LYPD1, LYSMD1, MACROD2, MAMDC4, MARS2, MCM10, MCM3,
MCM7, MED13, MEX3A, MINDY2, MITF, MMS22L, MRM1, MRPL50, MRPS21, MRPS25, MSR1, MT1F, MTAP, MTCL1, MTFP1, MTMR9, MYCN, MYEF2, MYEOV, MYO19, MYO3A, MYOCOS, MZT2A, N4BP3, NBPF12,
NDC1, NEFL, NEK2, NEK3, NEXMIF, NHSL1, NKX2-1, NOP58, NOTCH1, NPNT, NR2C2AP, NRARP, NRAS, NT5C, NUP35, NUP62CL, NUSAP1, NUTM2G, NXPH4, NYX, OBSCN, OGG1, PAQR8, PARP1, PATJ,
PCBD1, PCDH20, PCDHA4, PCLAF, PDE9A, PDZD8, PDZK1, PFKFB3, PGBD5, PHF6, PKN3, PLCH1, PLEKHA6, PLEKHH1, PLK5, PLP2, PLPPR5, PLXNA4, PLXNB1, POGK, POGZ, POU2F1, PPARGC1A, PPIH, PPP1R1A,
PPP1R26, PPP1R9A, PRAME, PREX2, PRKAG3, PRPF3, PRR14L, PRR36, PTAR1, PTBP3, PTMA, PTPMT1, PTPN18, PTPN3, QRFPR, RAB20, RAD51, RAD54L, RANBP17, RASSF10, RBM12B, RBM17, RBMX, RCCD1, RCOR2,
RFC3, RFC4, RNASET2, RNF224, RPE, RPL22L1, RTKN2, RXRA, S100A9, SALL1, SAMD11, SASS6, SAXO2, SECISBP2, SEMA5B, SEMA6A, SERPINA6, SERTAD4, SFPQ, SFXN4, SGK3, SH2B1, SHH, SHISA9, SINHCAF,
SIPA1L2, SKA3, SLAIN1, SLC10A1, SLC17A1, SLC17A3, SLC25A15, SLC25A2, SLC29A2, SLC3A1, SLC48A1, SLC67A2, SLFN13, SLITRK2, SMAD6, SMARCC1, SMTNL2, SNRNP48, SNRPE, SOX1, SOX11, SOX4, SP4, SP8, SPATA13,
SPMAP2, SPNS1, SPNS2, SPNS3, SRRT, SRSF3, SST, SYCE1L, SYK, SYT8, TAF15, TBC1D3D, TBC1D3G, TBL1Y, TBXAS1, TCERG1, TCF7L1, TES, TET2, THOC5, THOC7, TIMD4, TINAG, TKT, TMC6,
TMEM139, TMEM273, TMPO, TMT1B, TNFAIP8, TNFRSF13C, TNNI1, TNNI2, TOMM6, TOX3, TPSAB1, TPSB2, TPSG1, TRABD2B, TRIM59, TRNT1, TRRAP, TSPAN12, TSPEAR, TTC21B, TTC39A, TTLL4, U2AF1, UBE2T, UGT1A1,
UGT1A4, UGT1A8, UGT1A9, UGT2A3, UGT2B11, UGT2B17, UGT2B7, UGT8, UNC13D, UQCRH, USH1C, USP37, VAV3, VBP1, VCAN, VSIG1, WDR76, WSCD1, XRCC2, XRCC5, ZBTB34, ZBTB5, ZBTB6, ZDHHC23, ZIC2,
ZMAT4, ZMIZ1, ZNF169, ZNF197, ZNF280C, ZNF300, ZNF367, ZNF395, ZNF496, ZNF608, ZNF711, ZNF749, ZNF768, ZSCAN20, ZZZ3

Set: GSE195568 6 V 7 PALBOCICLIB HUMAN
Study: GSE195568
